# BRD-K65182930_NVP-AUY922_MCF7_24_h_3.33_um

Organism: Homo sapiens
Source: Harmonizome dataset LINCS L1000 CMAP Signatures of Differentially Expressed Genes for Small Molecules
Set type: small molecule perturbation
Association: gene-small molecule associations by differential expression of gene following small molecule perturbation
Measurement: gene expression by L1000 assay

Increased expression (155):
GULP1, P4HA2, DDIT4, DAZAP2, CP, UBXN7, BTN3A2, ROBO1, GABARAPL1, EPCAM, FAM13A, LDHB, LOC100272216, EFCAB14, LPGAT1, MKRN1, TCIM, SULT1A1, BCL2, SGK1, HSD17B11, GUSBP3, WSB1, THSD7A, AFF1,
TMEM45A, SCNN1A, TNFSF10, CLEC2B, COL1A2, FOXO4, INSR, HBP1, WFDC2, SAT1, CFI, SCPEP1, MSMO1, MLLT11, MBOAT7, RARRES1, CXCR4, PERP, CXCL8, SERINC5, MARCHF8, SECISBP2L, PDCD4, HMGCS1, NDRG1,
PIK3R3, IDH1, TFPI, KLHL24, SULT1A2, EGF, ARID4B, IGF2BP3, KDM3A, LZTFL1, CASP7, ATP9A, CDH3, CCL20, YPEL5, GBE1, FOXJ3, PLOD2, GOLGA8A, NFAT5, CDK19, NPTX2, SKAP2, IGFBP3, ME1,
BNIP3L, HSPA4L, ARL6IP5, CCNG2, NUCB2, AMACR, FOLR1, ABHD4, ENO2, SLC5A3, CRYZ, NR3C2, ZMYND8, 1060P11.3, PIR, BBX, FTH1, NUDT9, GOLPH3L, COBL, WIPI1, AKAP9, DNAJB1, HCAR3, KLHDC10,
SERINC3, COL1A1, SERINC1, LCN2, HMGN3, RPS27L, CREB3L2, HMGCR, PLEKHB1, SC5D, VGLL4, MAOA, BAZ2B, HECA, GLUL, SARAF, STC1, ZBTB38, DNAJB4, SDCBP, CD163, NR1D2, ZMAT3, TXNIP, ABCC5,
BTG1, IL1R2, SORL1, VPS13C, RTN3, GOLGB1, HSPA6, CCN2, GLRX, CCDC28A, HSP90B1, ADI1, STEAP1, BRD8, CSRP2, C1QB, CD46, P4HA1, GPNMB, PNRC1, QPRT, VTCN1, CALCOCO2, UCP2, ACKR3,
FXR1, NR4A2, KIF14, CCNG1, ARG2

Decreased expression (121):
- CA2 (carbonic anhydrase 2)
- ADCY3 (adenylate cyclase 3)
- ENPP2 (ectonucleotide pyrophosphatase/phosphodiesterase 2)
- RPA3 (replication protein A3)
- PRIM1 (DNA primase subunit 1)
- TMEM109 (transmembrane protein 109)
- MCM3 (minichromosome maintenance complex component 3)
- UCK2 (uridine-cytidine kinase 2)
- PNP (purine nucleoside phosphorylase)
- DTL (denticleless E3 ubiquitin protein ligase adapter)
- CDC6 (cell division cycle 6)
- DCTPP1 (dCTP pyrophosphatase 1)
- PUS7 (pseudouridine synthase 7)
- MRTO4 (MRT4 homolog, ribosome maturation factor)
- HOMER2 (homer scaffold protein 2)
- KRT14 (keratin 14)
- LAGE3 (L antigen family member 3)
- TOR3A (torsin family 3 member A)
- ACTN1 (actinin alpha 1)
- PKM (pyruvate kinase M1/2)
- AGT (angiotensinogen)
- CCDC85B (coiled-coil domain containing 85B)
- TLCD3A (TLC domain containing 3A)
- POLA2 (DNA polymerase alpha 2, accessory subunit)
- DLC1 (DLC1 Rho GTPase activating protein)
- KLHL9 (kelch like family member 9)
- HOPX (HOP homeobox)
- RMI1 (RecQ mediated genome instability 1)
- RFC4 (replication factor C subunit 4)
- EZH2 (enhancer of zeste 2 polycomb repressive complex 2 subunit)
- MRPL15 (mitochondrial ribosomal protein L15)
- IPO4 (importin 4)
- MCM5 (minichromosome maintenance complex component 5)
- LMNB1 (lamin B1)
- BYSL (bystin like)
- LSM7 (LSM7 homolog, U6 small nuclear RNA and mRNA degradation associated)
- MCM2 (minichromosome maintenance complex component 2)
- TIPIN (TIMELESS interacting protein)
- KLF4 (KLF transcription factor 4)
- CCNE2 (cyclin E2)
- TNC (tenascin C)
- SOX9 (SRY-box transcription factor 9)
- PPAT (phosphoribosyl pyrophosphate amidotransferase)
- KRT6B (keratin 6B)
- MELK (maternal embryonic leucine zipper kinase)
- RFTN1 (raftlin, lipid raft linker 1)
- PXMP2 (peroxisomal membrane protein 2)
- SLBP (stem-loop histone mRNA binding protein)
- ID2 (inhibitor of DNA binding 2)
- FABP5 (fatty acid binding protein 5)
- TUBB2A (tubulin beta 2A class IIa)
- PLPP3 (phospholipid phosphatase 3)
- MX1 (MX dynamin like GTPase 1)
- SFN (stratifin)
- PDSS1 (decaprenyl diphosphate synthase subunit 1)
- SERPINB5 (serpin family B member 5)
- SLC5A6 (solute carrier family 5 member 6)
- IFI44L (interferon induced protein 44 like)
- ANPEP (alanyl aminopeptidase, membrane)
- PCK2 (phosphoenolpyruvate carboxykinase 2, mitochondrial)
- SPRED2 (sprouty related EVH1 domain containing 2)
- DESI1 (desumoylating isopeptidase 1)
- CDC25A (cell division cycle 25A)
- LOXL1 (lysyl oxidase like 1)
- ENO1 (enolase 1)
- PHLDA2 (pleckstrin homology like domain family A member 2)
- CSTA (cystatin A)
- MYBL1 (MYB proto-oncogene like 1)
- NOLC1 (nucleolar and coiled-body phosphoprotein 1)
- PAFAH1B3 (platelet activating factor acetylhydrolase 1b catalytic subunit 3)
- RANBP1 (RAN binding protein 1)
- BOP1 (BOP1 ribosomal biogenesis factor)
- FGFR3 (fibroblast growth factor receptor 3)
- PDGFRA (platelet derived growth factor receptor alpha)
- CDK2 (cyclin dependent kinase 2)
- ADISSP (adipose secreted signaling protein)
- TUBA4A (tubulin alpha 4a)
- MCM10 (minichromosome maintenance 10 replication initiation factor)
- MCM6 (minichromosome maintenance complex component 6)
- LSP1 (lymphocyte specific protein 1)
- F12 (coagulation factor XII)
- AMDHD2 (amidohydrolase domain containing 2)
- SERPINE2 (serpin family E member 2)
- ASNS (asparagine synthetase (glutamine-hydrolyzing))
- C1orf116 (chromosome 1 open reading frame 116)
- FHL1 (four and a half LIM domains 1)
- FXYD6 (FXYD domain containing ion transport regulator 6)
- NXT1 (nuclear transport factor 2 like export factor 1)
- GALE (UDP-galactose-4-epimerase)
- CXCL14 (C-X-C motif chemokine ligand 14)
- INPP4B (inositol polyphosphate-4-phosphatase type II B)
- MTHFD1 (methylenetetrahydrofolate dehydrogenase, cyclohydrolase and formyltetrahydrofolate synthetase 1)
- PYCR1 (pyrroline-5-carboxylate reductase 1)
- TIMM8B (translocase of inner mitochondrial membrane 8 homolog B)
- RFC2 (replication factor C subunit 2)
- NRGN (neurogranin)
- CCND1 (cyclin D1)
- POLE2 (DNA polymerase epsilon 2, accessory subunit)
- CTPS1 (CTP synthase 1)
- CDCA4 (cell division cycle associated 4)
- PHLDA1 (pleckstrin homology like domain family A member 1)
- DUSP5 (dual specificity phosphatase 5)
- SRM (spermidine synthase)
- SMAD3 (SMAD family member 3)
- GINS1 (GINS complex subunit 1)
- RNASEH2A (ribonuclease H2 subunit A)
- FCN1 (ficolin 1)
- PEA15 (proliferation and apoptosis adaptor protein 15)
- GINS2 (GINS complex subunit 2)
- KLF6 (KLF transcription factor 6)
- FEN1 (flap structure-specific endonuclease 1)
- COTL1 (coactosin like F-actin binding protein 1)
- CENPU (centromere protein U)
- SNAP25 (synaptosome associated protein 25)
- RUVBL1 (RuvB like AAA ATPase 1)
- MYC (MYC proto-oncogene, bHLH transcription factor)
- RRS1 (regulator of ribosome synthesis 1)
- MCM4 (minichromosome maintenance complex component 4)
- BRCA1 (BRCA1 DNA repair associated)
- EREG (epiregulin)
- TIAM1 (TIAM Rac1 associated GEF 1)
